Set: LJP006 A549 24H-dasatinib-10
Species: Homo sapiens
Database: Enrichr library LINCS L1000 Chem Pert
Set type: genes differentially expressed after treatment with a drug or compound
Resource: https://clue.io/

Up-regulated or higher (95):
- TSKU (tsukushi, small leucine rich proteoglycan)
- SPP1 (secreted phosphoprotein 1)
- CTSD (cathepsin D)
- GM2A (ganglioside GM2 activator)
- SFTPC (surfactant protein C)
- NUPR1 (nuclear protein 1, transcriptional regulator)
- ADIRF (adipogenesis regulatory factor)
- ZKSCAN1 (zinc finger with KRAB and SCAN domains 1)
- DDX3Y (DEAD-box helicase 3 Y-linked)
- STAT6 (signal transducer and activator of transcription 6)
- SFTPB (surfactant protein B)
- AKR1C2 (aldo-keto reductase family 1 member C2)
- TFF3 (trefoil factor 3)
- TMC5 (transmembrane channel like 5)
- GLUL (glutamate-ammonia ligase)
- SLC1A1 (solute carrier family 1 member 1)
- FST (follistatin)
- ZFP36L2 (ZFP36 like 2 zinc finger CCCH-type)
- SELENBP1 (selenium binding protein 1)
- FXYD3 (FXYD domain containing ion transport regulator 3)
- EBP (EBP cholestenol delta-isomerase)
- MFAP5 (microfibril associated protein 5)
- DSP (desmoplakin)
- TM4SF4 (transmembrane 4 L six family member 4)
- ENPP1 (ectonucleotide pyrophosphatase/phosphodiesterase 1)
- LGALS3BP (galectin 3 binding protein)
- MYO5C (myosin VC)
- VAT1 (vesicle amine transport 1)
- SFTPA2 (surfactant protein A2)
- NEAT1 (nuclear paraspeckle assembly transcript 1)
- MLPH (melanophilin)
- SERPINA1 (serpin family A member 1)
- CD44 (CD44 molecule (IN blood group))
- ABHD2 (abhydrolase domain containing 2, acylglycerol lipase)
- CD24 (CD24 molecule)
- CES1 (carboxylesterase 1)
- COLEC12 (collectin subfamily member 12)
- ACACA (acetyl-CoA carboxylase alpha)
- PLPP3 (phospholipid phosphatase 3)
- FDFT1 (farnesyl-diphosphate farnesyltransferase 1)
- F5 (coagulation factor V)
- AGR2 (anterior gradient 2, protein disulphide isomerase family member)
- DLG5 (discs large MAGUK scaffold protein 5)
- ACAT2 (acetyl-CoA acetyltransferase 2)
- APLP2 (amyloid beta precursor like protein 2)
- CPD (carboxypeptidase D)
- WSB1 (WD repeat and SOCS box containing 1)
- PTN (pleiotrophin)
- DCLK1 (doublecortin like kinase 1)
- GPM6B (glycoprotein M6B)
- MAOA (monoamine oxidase A)
- SRC (SRC proto-oncogene, non-receptor tyrosine kinase)
- AREG (amphiregulin)
- TFF1 (trefoil factor 1)
- CEACAM6 (CEA cell adhesion molecule 6)
- MMP7 (matrix metallopeptidase 7)
- SQLE (squalene epoxidase)
- DHCR24 (24-dehydrocholesterol reductase)
- CCL4 (C-C motif chemokine ligand 4)
- CHN1 (chimerin 1)
- TIMP3 (TIMP metallopeptidase inhibitor 3)
- TF (transferrin)
- IRS1 (insulin receptor substrate 1)
- CEP57 (centrosomal protein 57)
- CAMK2N1 (calcium/calmodulin dependent protein kinase II inhibitor 1)
- AKR1C1 (aldo-keto reductase family 1 member C1)
- FTH1 (ferritin heavy chain 1)
- SLC7A11 (solute carrier family 7 member 11)
- INSIG1 (insulin induced gene 1)
- EPAS1 (endothelial PAS domain protein 1)
- FBLN1 (fibulin 1)
- SERPINF1 (serpin family F member 1)
- SLC2A6 (solute carrier family 2 member 6)
- CYP51A1 (cytochrome P450 family 51 subfamily A member 1)
- PIK3R1 (phosphoinositide-3-kinase regulatory subunit 1)
- PGD (phosphogluconate dehydrogenase)
- DPP4 (dipeptidyl peptidase 4)
- ACSL3 (acyl-CoA synthetase long chain family member 3)
- LDLR (low density lipoprotein receptor)
- SCGB2A2 (secretoglobin family 2A member 2)
- KRT14 (keratin 14)
- FASN (fatty acid synthase)
- HMGCS1 (3-hydroxy-3-methylglutaryl-CoA synthase 1)
- IRS2 (insulin receptor substrate 2)
- VSNL1 (visinin like 1)
- GPNMB (glycoprotein nmb)
- TOX3 (TOX high mobility group box family member 3)
- ENPP2 (ectonucleotide pyrophosphatase/phosphodiesterase 2)
- MME (membrane metalloendopeptidase)
- TRIB3 (tribbles pseudokinase 3)
- MSMO1 (methylsterol monooxygenase 1)
- SCD (stearoyl-CoA desaturase)
- RAP1GAP (RAP1 GTPase activating protein)
- TENT5A (terminal nucleotidyltransferase 5A)
- ALDOC (aldolase, fructose-bisphosphate C)

Down-regulated or lower (38):
SRGN, COTL1, VCAM1, TNFSF4, CXCL8, PLAT, FJX1, DKK1, LYPD1, COX11, DHRS2, EPHB2, CCL2, GALC, AKAP12, GGH, GLIPR1, GNG11, RGS4, PFKFB3, RBP1, HBB, F2RL1, CDH2, LY96,
WT1, TUBB6, CCN1, LOXL2, EIF5A, G0S2, PDLIM3, SMURF2, THAP11, SERPINE1, LRRC17, FOSL1, TCEAL9
